Organism: Homo sapiens
Source: Enrichr library Kinase Perturbations from GEO
Set type: genes differentially expressed after knockdown, knockout, mutation or overexpression of the named gene
Resource: http://www.ncbi.nlm.nih.gov/geo/

Up-regulated or higher (300):
ATG13, ANXA4, IRAK4, UBE4B, TTC19, TP53I3, ZRANB2, TTL, DNAJC3, PDK1, CSRNP2, MORC4, FRA10AC1, PIGB, ASXL1, MRPL10, NELFE, MYO5A, RPS24, LCMT2, ZBTB47, SOST, ZNF721, UEVLD, COMMD3,
SLX1B, CETN2, TRAK1, ARHGAP4, BAG3, FYRD1, MGA, FAM149B1, ZYG11B, ZBTB46-AS1, ZFAND1, CASP5, PTEN, RAB27A, MAP3K7, TEP1, PSME4, ARNT, DNHD1, PNLIPRP1, KPNA5, MTDH, BECN1, CHMP1B, TRMT2A,
HSDL1, AKR1A1, DTWD1, CEP41, QDPR, ZNF622, HPGDS, HACE1, SUPT5H, PRPS1, PRCC, FAM187A, MRFAP1, APOO, AP2S1, USP47, FHIP2A, ZNRF2, ALKBH7, PALS1, ZC3H10, ANXA2, FXR1, KATNBL1, GLP2R,
TRIM35, TMED7, PGAP1, LRRC42, IL1R2, HIPK3, ARVCF, RPL10A, WDR77, DLGAP4, CAPZA1, SLC30A10, ZCRB1, LOXL4, SYP, SLBP, NUDC, HYPK, REEP3, IFT25, RAB22A, NDST1, CSNK1A1, CUX1, HAUS1,
PROSER1, ZNF764, ARHGEF19, LBX1, TERT, PARVA, ELF3, ELOC, SSBP4, ADD1, MICU2, DMAC1, RPL15, PHB2, SPG11, SNX15, COP1, PREB, FAM217B, SPRR2C, MLST8, SH3GLB2, ZDHHC18, ITGA3, L2HGDH,
FOXC2, USP31, CCT5, GPATCH2, RALGPS1, NDUFS5, MTHFR, OTULIN, WDR41, TSPAN17, RAI1, BLOC1S2, SYT12, MITF, HAUS2, SH3BGRL, SLC15A4, PPIB, PPIP5K1, HELZ, LMNA, CCT2, VPS26B, RPS16, MIEN1,
ZNF589, C9orf78, MCU, CENPP, SFRP5, GRAMD2A, STAMBP, GTF2E1, MEAF6, UBE2D2, VPS4B, MRNIP, ALG12, RANBP1, SMUG1, TUBGCP6, SSU72, CNOT6L, SUGT1, LMBRD1, BABAM2, SUMO1, PUS3, STAT5B, PDS5A,
RDH13, CKM, HDGF, NIPAL3, WNT1, ATG5, PHTF1, UBE2D4, ARAP1, NUP42, HINT1, SVIL, BIRC5, PLXNA4, TMEM185B, ERO1A, LAG3, FXYD2, FBXO22, NECAB3, RPL41, EXD2, FHL2, IGFLR1, SNRPD3,
COPG2, MAP4, BKGD, H3C10, CSRP1, PCK2, CREB1, ENKD1, PIGN, YY1, CGGBP1, PHAX, SLC26A2, BCAR3, ZMAT2, EIF3E, TPRKB, WDR18, RALBP1, C1QBP, VPS13D, EYA1, SPIN1, TNRC6C, CNTLN,
SMAD5, RBM22, PLPP6, RBM48, S100A16, ANAPC5, GLRX, SCARF2, TRIP11, CORO1C, ARL15, RCC1, FAM135A, GPS2, MZT1, OCM2, RAD51D, VCAM1, TENT4B, UMOD, NIPBL, EXOSC1, SLC25A20, RPL13P5, COX7A2,
TRAF4, STEEP1, CDKN1A, SMC1A, NRBP2, MRPS14, SCNM1, PEX3, HTRA2, LPXN, MORF4L2, NT5DC1, RUFY2, BCAM, GNPDA2, CSK, EMC4, SLC25A12, DDX23, CZIB, UQCR11, BUD31, CHMP2B, CABS1, ANGPTL2,
GNB4, DCAF10, FERRY3, XXYLT1, FBXO21, NENF, RPLP2, ZDHHC17, PYROXD1, CPOX, SPICE1, RBM33, BAALC, EPB41L3, GTF2A1, ZNF586, ARMC10, FNDC3B, TXN2, PABIR2, CROT, STXBP1, CACNB1, TTLL7, TMSB4X

Down-regulated or lower (300):
ADARB1, FUT4, TIPARP, HP1BP3, BRWD1, SH3BP1, ZNF606, LOC401052, PAGR1, APOC4, ADGRE5, TSPAN15, STK10, MSH3, SLC30A1, NPTXR, DAP3, FBXW8, CDC27, FBXL2, COA7, C18orf32, UFSP2, SMARCA5, HCG18,
CMC2, THADA, LGALS8, NDUFS4, TSR1, CHD8, HSPB8, NSD3, CTSL, SEMA6D, ITPA, DHX37, CCNY, HMGB2, OXCT1, HECTD4, PAFAH2, AP3M1, PFDN1, KCNIP2, FAM133B, DDX27, RPP21, KPNA1, MALSU1,
IKBKB, VDAC2, NEDD9, ZNF692, CLNS1A, AHSP, GEMIN7, METTL9, NAG18, SERHL2, MRPL17, COQ8A, PHKA1, FAM222B, ARMC8, PKNOX1, TXNDC11, MSRA, ABCE1, MYO15B, SMU1, NDUFS1, LAGE3, ESD, ACAA2,
MLH1, MOGS, OR10A4, NFATC1, ARPC2, RHOF, ARHGEF1, TWNK, ALPK3, ASF1B, ZNF34, SLC30A7, ACHE, CLN6, DYRK1A, PPP6R3, CDYL, TNPO3, SEMA4C, DARS1, SLC12A7, COQ5, KANK2, RCCD1, ZCCHC7,
ST13, BEX4, ERCC6L2, CHAD, DDX31, IL17RB, WDFY1, TSNAX, RAB5B, DOLK, GUSBP4, KRAS, HDLBP, RAB30, KLF7, CASD1, RPS15A, DPY19L2P2, DTYMK, BCAN, ACAD9, APRT, OTUD6B, RCOR1, CDC42,
ARF1, CD58, NDUFB4, NOTCH2, ATP1A1, ABHD5, ZNF512B, PCID2, EBAG9, MAPK8IP1, DYNC1LI1, ARIH2, INPP1, GGCX, ECHDC1, PHF21A, DIP2A, CSTB, PALB2, ASF1A, MAP6D1, BTBD10, FMR1, BICRAL, TRIB2,
RWDD2B, CASK, TMEM185A, SLC25A15, FDPS, MTFR1, PEX14, HPRT1, ZNF627, CSTF2T, PSMA1, ZBTB1, FAM81A, DBI, STK17A, ZFYVE9, TMCO4, NCR3LG1, YTHDF1, DES, MBIP, DNAJC8, ST8SIA1, UHRF2, ZC3H7B,
FKTN, CHDH, PNRC2, ZBTB24, TAF4, CMTM7, PTPN13, GDPD1, CHMP4C, ERCC8, SYNGR1, PTTG1IP, ME3, ZC3H14, MSL1, EPB41, TMEM242, ACOT8, NOL4L, RPS11, PHACTR4, NDUFB11, COQ6, WSB2, SFT2D1,
LRRC14, CIAO2A, YTHDC1, GUCD1, SLC25A42, CASP9, CTSF, PDHA1, REXO2, DERA, ABITRAM, SDHA, DPP8, SLC25A17, NUDT3, TAOK1, SYVN1, AGAP2, SETD1A, OGFRL1, PAAF1, NANS, FAM231D, RPL11, ZNF346,
ETNK2, RPL38, NAB1, ZMYM6, MTMR3, AAK1, CPSF1, MT1L, OR10H3, SPP2, OTUB1, NSUN3, INTS7, DEF8, PARK7, ADORA3, SIK2, SNRPD1, TNFRSF10D, STARD13, UBA5, DMAC2, VSIR, BRAP, GPHRB,
SLC35A5, ANKRD49, RANBP17, ARHGEF15, SPRYD3, TM2D3, ATP5F1A, SLC35A3, SPCS2, GLI1, ERH, CARM1, WDR33, FAHD1, NDUFB5, FOXK2, PLBD2, XCL1, TCF12, ACOT13, SLIRP, KIF13B, SH3PXD2B, SETD2, COX11,
DOCK5, NRSN2, RPS27, NUP153, TTC17, RBAK, TMEM216, GRPR, ZNF462, ZC3H18, TSKS, ACBD6, DNAJC7, E2F5, PHTF2, KRT31, SLC30A5, NCAPH, MAST3, NUDT21, BFAR, TSTD1, RNF220, ATP6V1E1, UQCRC2

Gene list: IKBKB_knockdown_86_GSE27869
Study: GSE27869
